CPC006 RMGI 6H-su11652-10.0
Homo sapiens, Enrichr library LINCS L1000 Chem Pert

Set type: genes differentially expressed after treatment with a drug or compound
Resource: https://clue.io/

Up-regulated or higher (80):
- EPB41L3 (erythrocyte membrane protein band 4.1 like 3)
- HDC (histidine decarboxylase)
- IFNA2 (interferon alpha 2)
- FZD1 (frizzled class receptor 1)
- NR0B1 (nuclear receptor subfamily 0 group B member 1)
- ITCH (itchy E3 ubiquitin protein ligase)
- B4GALT4 (beta-1,4-galactosyltransferase 4)
- FAH (fumarylacetoacetate hydrolase)
- CCND3 (cyclin D3)
- NEU2 (neuraminidase 2)
- DLEC1 (DLEC1 cilia and flagella associated protein)
- DRD1 (dopamine receptor D1)
- PHKB (phosphorylase kinase regulatory subunit beta)
- PTPN6 (protein tyrosine phosphatase non-receptor type 6)
- BBS10 (Bardet-Biedl syndrome 10)
- BCR (BCR activator of RhoGEF and GTPase)
- XPNPEP2 (X-prolyl aminopeptidase 2)
- EIF3A (eukaryotic translation initiation factor 3 subunit A)
- APOE (apolipoprotein E)
- NR0B2 (nuclear receptor subfamily 0 group B member 2)
- CA14 (carbonic anhydrase 14)
- ITGB4 (integrin subunit beta 4)
- HDGFL3 (HDGF like 3)
- EDEM3 (ER degradation enhancing alpha-mannosidase like protein 3)
- KIF5C (kinesin family member 5C)
- AMDHD2 (amidohydrolase domain containing 2)
- TLL2 (tolloid like 2)
- COPZ1 (coat protein complex I subunit zeta 1)
- NOL3 (nucleolar protein 3)
- CCHCR1 (coiled-coil alpha-helical rod protein 1)
- EIF5B (eukaryotic translation initiation factor 5B)
- TAX1BP1 (Tax1 binding protein 1)
- MFSD1 (major facilitator superfamily domain containing 1)
- NRSN2 (neurensin 2)
- APRT (adenine phosphoribosyltransferase)
- NRTN (neurturin)
- NHLRC2 (NHL repeat containing 2)
- GNAI3 (G protein subunit alpha i3)
- EMC7 (ER membrane protein complex subunit 7)
- PTK2B (protein tyrosine kinase 2 beta)
- HTR5A (5-hydroxytryptamine receptor 5A)
- NPR2 (natriuretic peptide receptor 2)
- KNL1 (kinetochore scaffold 1)
- RASGRF1 (Ras protein specific guanine nucleotide releasing factor 1)
- CYLD (CYLD lysine 63 deubiquitinase)
- RAD50 (RAD50 double strand break repair protein)
- ATXN10 (ataxin 10)
- AURKA (aurora kinase A)
- PKP3 (plakophilin 3)
- AGO2 (argonaute RISC catalytic component 2)
- CLINT1 (clathrin interactor 1)
- ITGA2B (integrin subunit alpha 2b)
- BCL10 (BCL10 immune signaling adaptor)
- CRAT (carnitine O-acetyltransferase)
- ARID5B (AT-rich interaction domain 5B)
- CNDP2 (carnosine dipeptidase 2)
- GTF2H2B (general transcription factor IIH subunit 2B (pseudogene))
- DHRS12 (dehydrogenase/reductase 12)
- ATG10 (autophagy related 10)
- HSPG2 (heparan sulfate proteoglycan 2)
- LSM14A (LSM14A mRNA processing body assembly factor)
- ZNF821 (zinc finger protein 821)
- SYTL2 (synaptotagmin like 2)
- CAPN10 (calpain 10)
- CASP6 (caspase 6)
- TMCO1 (transmembrane and coiled-coil domains 1)
- ACO2 (aconitase 2)
- DERA (deoxyribose-phosphate aldolase)
- GALR1 (galanin receptor 1)
- NR3C1 (nuclear receptor subfamily 3 group C member 1)
- NOTCH1 (notch receptor 1)
- CMAS (cytidine monophosphate N-acetylneuraminic acid synthetase)
- DDX52 (DExD-box helicase 52)
- CAT (catalase)
- BRAP (BRCA1 associated protein)
- LRPAP1 (LDL receptor related protein associated protein 1)
- KCND3 (potassium voltage-gated channel subfamily D member 3)
- AGFG2 (ArfGAP with FG repeats 2)
- AVEN (apoptosis and caspase activation inhibitor)
- ATP5F1D (ATP synthase F1 subunit delta)

Down-regulated or lower (45):
DICER1 FOXF1 GALE BDH1 INTS3 PARM1 ARHGAP22 CLEC7A NR4A1 MAN2B1 GDPD5 STAT5B FOXM1 AK2 GATA2 ASCL1 LCOR CPNE6 EIF5A LHX1 ST7 CLN3 DHRS2 ATXN1 CLN5
CASKIN2 ARHGAP32 EGFR CAP2 DPY19L2P2 BGN PKLR GATA3 PHKA1 GRN MACF1 HBB ITIH4 ARHGAP33 ACTR5 LINC01565 AKAP6 GNAT1 CD55 SNCA
